# CPC004 MCF7 6H-brompheniramine maleate-10.0

Organism: Homo sapiens
Source: Enrichr library LINCS L1000 Chem Pert
Set type: genes differentially expressed after treatment with a drug or compound
Resource: https://clue.io/

Up-regulated or higher (18):
- ADSS2 (adenylosuccinate synthase 2)
- ALDH3A2 (aldehyde dehydrogenase 3 family member A2)
- AQP7 (aquaporin 7)
- ATP2B2 (ATPase plasma membrane Ca2+ transporting 2)
- CDC42EP4 (CDC42 effector protein 4)
- CHMP4A (charged multivesicular body protein 4A)
- COL4A3 (collagen type IV alpha 3 chain)
- COMMD8 (COMM domain containing 8)
- DNASE1L2 (deoxyribonuclease 1 like 2)
- ID3 (inhibitor of DNA binding 3)
- ID4 (inhibitor of DNA binding 4)
- PRPF18 (pre-mRNA processing factor 18)
- RADX (RPA1 related single stranded DNA binding protein, X-linked)
- ZNF783 (zinc finger protein 783)
- ZNF79 (zinc finger protein 79)
- ZNHIT2 (zinc finger HIT-type containing 2)
- ZNHIT3 (zinc finger HIT-type containing 3)
- ZNHIT6 (zinc finger HIT-type containing 6)

Down-regulated or lower (3):
ARHGAP25 CDC14B CEP135
